Craniofacial Crest Ihh Malocclusion GSE134768 1
Mus musculus, Enrichr library RNAseq Automatic GEO Signatures Mouse

Study: GSE134768
Set type: genes differentially expressed between conditions of a GEO RNA-seq study

Up-regulated or higher (250):
Acaa2, Acadl, Acadm, Acadvl, Aco2, Acsl1, Acta1, Actn2, Adgrg1, Adss1, Afap1l1, Agpat3, Agt, Ak1, Aldh1a1, Aldoa, Aplnr, Apobec2, Apoe, Apoo, Aqp4, Arhgap36, Art1, Art3, Asb2,
Atp1a2, Atp1b1, Atp2a1, Atp5f1a, Atp5f1b, Atp5f1d, Atp5mc3, Atp5mf, Atp5po, Bcam, Bcl6b, Bin1, Cacna1s, Casq1, Casq2, Castor2, Cav3, Cavin2, Cdh13, Chchd10, Ckm, Ckmt2, Clu, Cmya5, Coq10a,
Coq8a, Coq9, Coro6, Cox5a, Cox6a2, Cox7c, Cox8b, Coxfa4, Cp, Cpt1b, Crat, Cs, Cst3, Ctsl, Cyc1, Cystm1, Ddit4l, Des, Dipk1a, Dlat, Dnaja4, Dusp1, Dusp26, Ech1, Eci1,
Egfl7, Eln, Eno3, Esam, Etfa, Etfb, Ets2, F11r, Fabp3, Fbln2, Fbp2, Fhl1, Fitm1, Fsd2, Fxyd1, Fxyd6, Gas1, Gas6, Gm10053, Gm20747, Gm20809, Gm20909, Gm21758, Gm28097, Gm28377,
Gm28835, Gm28840, Gm28961, Gm28990, Gm29195, Gm29218, Gm29528, Gm29586, Gm29644, Gmpr, Got2, Gpd1, Grina, Gsn, Gstm1, Gyg1, H1f2, H2-D1, Hadh, Hadha, Hadhb, Hhatl, Hjv, Hrc, Hspb7,
Hspb8, Idh2, Idh3a, Idh3b, Idh3g, Igfbp7, Itgb1bp2, Jph2, Klhdc3, Klhl41, Ldb3, Limch1, Lmod2, Lmod3, Lrrc14b, Ly6c1, Ly6e, Lynx1, Macrod1, Map1lc3a, Mb, Mfn2, Mlf1, Mybpc1, Myh1,
Mylpf, Myom2, Myot, Myoz1, Myoz2, Ndrg2, Ndufa6, Ndufb9, Ndufs2, Ndufv1, Neb, Nherf2, Oaz2, Obscn, Pacsin3, Pappa, Pdk2, Pdk4, Pdlim5, Perm1, Pfkm, Pgm2, Pink1, Pkia, Plaat3,
Plbd1, Plin5, Plpp1, Plpp3, Plvap, Pnpla2, Podxl, Ppm1j, Ppp1r14c, Ppp1r3a, Prg4, Prkaca, Ptp4a3, Pygm, Ramp1, Rasip1, Rbm24, Retreg1, Rhoj, Rpl3l, Rtn2, Ryr1, Cd36, Scn4b, Sdha,
Selenop, Serping1, Sgca, Slc20a2, Slc25a12, Slc25a4, Slc2a4, Slc41a1, Slc6a6, Sln, Sly, Smpx, Smtnl1, Smtnl2, Snta1, Srl, St3gal5, Sucla2, Synpo2, Synpo2l, Sypl2, Tbx15, Tcap, Tcea3, Tgm2,
Tie1, Tinagl1, Tle5, Tm4sf1, Tmem182, Tmem38a, Tmem52, Tmod1, Tmod4, Tnnc2, Tnni2, Tnnt3, Tpm2, Trdn, Trf, Tspan13, Ttn, Txlnb, Txnip, Ucp2, Ucp3, Uqcrb, Uqcrc1, Uqcrc2, Uqcrfs1

Down-regulated or lower (250):
Acan, Acta2, Actb, Actg1, Actr3, Aldh1a3, Angptl2, Anxa2, Anxa5, Ap3m1, Aprt, Arf4, Asah1, Aspn, Atxn10, Aurkb, Bcat1, Bok, Bub1, C1qtnf3, Ca9, Calm1, Calr, Capn6, Cbfb,
Ccdc88a, Ccna2, Ccnb2, Cdca3, Cdca8, Cdk1, Cdk4, Cdkn2d, Cenpa, Cfl1, Chst11, Clec11a, Cnih1, Cnn3, Col11a1, Col12a1, Col16a1, Col24a1, Col2a1, Col6a3, Col9a1, Col9a2, Col9a3, Copb2, Coxfa4l2,
Cpne8, Crabp1, Crip1, Cspg4, Csrp1, Cthrc1, Cyp51, Dact1, Ecrg4, Edil3, Eif4a1, Elovl6, Emilin1, Eno1, Epb41l3, Epha3, Fads1, Fads2, Fam162a, Fam167a, Fam180a, Fam98a, Fancc, Fasn, Fdft1,
Fdps, Fgfr2, Fgfr3, Fkbp11, Flrt3, Fmnl2, Foxm1, Fzd1, Gale, Gli1, Gm10123, Gm13237, Gm15542, Gmds, Gng10, Gng2, Gnpnat1, Golm1, Gpc3, Gpm6b, H2az1, Hapln1, Hhip, Higd1a, HIST1H2AP,
Hmgcs1, Hmgn1, Hmgn2, Hnrnpa1, Hsp90aa1, Hsp90b1, Hspa5, Idi1, Insig1, Ip6k2, Itga11, Itm2a, Jpt1, Kdelr2, Kdelr3, Kif20a, Kpna2, Ldha, Ldlr, Lgals1, Lman1, Lmnb2, Loxl2, Lpar4, Lpcat1,
Lrrc15, Lrrc17, Lrrc42, Lrrn2, Manf, Mcub, Mest, Mgat5, Mgp, Mif, Mki67, Mlec, Morf4l2, Mphosph6, Mtap, Mthfd2, Mxd3, Myh10, Mylk, Myo9a, Nop56, Npm1, Npnt, Nuf2, Odc1,
Ostc, Oxct1, P2ry10b, P3h2, P4ha1, P4ha2, P4hb, Pamr1, Panx3, Pbk, Pcna, Pdia3, Pdia4, Pdia6, Pdzrn3, Pdzrn4, Pgam1, Pgk1, Plagl1, Plekhg4, Plod2, Plp2, Postn, Ppa1, Ppia,
Prc1, Prelid1, Prelid2, Prss35, Ptch1, Ptma, Racgap1, Ran, Ranbp1, Rcn1, Rcn3, Rcor2, Rgs11, Rpn1, Rrbp1, Rrm2, Rtl3, S100a10, Scd1, Scd2, Scoc, Sdc2, Sec22a, Sec61a1, Selenoh,
Serpinh1, Sh3pxd2a, Shank1, Slc16a3, Slc26a2, Slc27a3, Slc2a1, Slc9a5, Smc2, Smc4, Smpd3, Acat2, Sox5, Sox9, Spc25, Sqle, Srsf3, Srsf7, Ss18, Ssr1, Ssr2, Ssr3, Stard4, Stk26, Stmn1,
Tagln2, Tbl2, Tbrg1, Tceal7, Me1, Tcf19, Tcf7, Tgfbi, Thbs3, Timp1, Tipin, Tmem26, Tmem45a, Tmem97, Tnc, Tnfaip6, Tnn, Tpm4, Trim59, Tuba1a, Tubb5, Tubb6, Wwp2, Ywhaq, Zfp185
